# N-Nitrosodiethylamine

Organism: Homo sapiens
Source: Enrichr library LINCS L1000 Chem Pert Consensus Sigs
Set type: genes differentially expressed after treatment with a drug or compound
Resource: https://maayanlab.cloud/sigcom-lincs/#/Download

Up-regulated or higher (246):
TNNT1, THY1, SELENOW, COL5A1, GOLM1, FCER1G, HSPA1A, SLC2A5, AOPEP, TMPRSS2, HNMT, PITX1, IGSF6, MYBL2, MRPS28, RPRD1A, CEP55, TUBB, IL7R, LITAF, ODC1, TSPAN4, SPOCK1, SMC1A, ACTR2,
SET, ANXA3, LIMCH1, DAZAP2, KIF11, COL5A2, APOBEC3B, EFNA1, TARP, RGCC, TPSB2, A2M, CHMP4A, MED6, BIK, HMGB1, DLGAP5, PLPBP, GPX1, HAUS4, TTF1, TOR1A, ARL6IP5, PRKCA, DNAJC9,
PPID, VAMP8, GMNN, PLOD2, SOX4, CHN1, RNASE2, SNRPD1, HOXB6, INTS8, CIAPIN1, RRS1, TPSAB1, BAZ1A, LMO4, NREP, DNAAF2, TOP2A, MEIS1, TRAM1, YIPF5, ARL3, HSPA8, GABRA2, ADO,
LY6H, VAMP5, PFKL, SPATS2, RNASE3, RIN2, MFNG, NRGN, ALOX5AP, BEX3, HMGB2, SUCLG2, GNL3, CP, TPM2, CCNA2, NKX3-1, PKIA, CRK, LAMTOR2, LTBP1, CCNB2, PIN1, HSPH1, SMC2,
FAM171A1, ENC1, FOXA1, PFN1, NUSAP1, ZNF395, NDUFAF3, C1QA, KLK2, CD14, SNRPE, MYBL1, PDP1, CXCL10, RPS5, KIF20A, CALU, TNFSF10, GNAS, CXCL9, PLCB1, RBL2, GFAP, CD84, RFC2,
KIF5C, CKS2, FPR1, ANP32A, PSMC3, FAM13A, RAP1B, NINJ1, S100A8, SLC1A3, CALM3, IKZF1, SPAG4, MRPS16, CKB, PLIN3, LAPTM4B, EIF5, VCAM1, RSL1D1, RRP7A, PECR, MNDA, OSBPL1A, CD163,
CTSS, MMP7, ITGAE, CD37, CDKN3, AK2, NOL8, MARCKS, IFRD2, COL4A5, ETHE1, SIRT3, SDC2, PPP2R3C, CCNF, LOX, ID3, MMP12, IGFBP2, CCK, CIAO3, LAPTM5, PCP4, F13A1, RFC5,
BASP1, IDH2, NEK4, EIF2S3, C1QB, TMSB15A, DACH1, CAMK2N1, COL7A1, APBB2, SERPINH1, AQP4, TPX2, FCGR2A, IRS2, P4HA1, OXA1L, GPSM2, MELK, GUCY1B1, SRGN, LACTB2, MS4A4A, MRTO4, COQ8A,
YME1L1, ZNF318, CHST1, MMD, CD4, GMFG, HMMR, WNT5A, CSF1R, HSPA6, C3AR1, LOXL2, PSMD10, POLE3, NPC2, MSMB, IL10RB, TMEM176B, TUFT1, NCBP1, IFITM2, GLUL, IL17RA, MAL, NXN,
TYMS, DNAJA1, FYB1, SLC39A4, STXBP2, PBK, TNFAIP8, COG7, HOXA10, E2F2, IFITM3, NPY, MAFB, TMEM123, CCL5, LMNB1, EXOSC4, NR2F1, SNX11, FHIT, UBE2G2

Down-regulated or lower (242):
ID4 FKBP11 GEM TYR OXTR NSG1 CYP1B1 GPR143 SERPINE2 PHIP ZSCAN18 GSTA4 UCHL1 S100A7 INPP4B CLIC3 ATP1A1 ITGB7 SERPINB9 AKR1C2 ESR1 PIP DEFB4A DMTF1 ST6GALNAC2
HLA-DOB CST6 ALAS1 TSPAN7 NBEA CDKN1A RPL39L STX3 VAT1 MAB21L1 PRAME CXCL12 FRZB EGR3 GLA LAP3 MAPK13 CYB5R1 PHC1 HPGD AQP1 USP6NL RGL2 PLAT SLC30A1
HMGCS1 PCSK1N RUFY3 HSPA2 HOMER1 G0S2 PROM1 HSD17B2 NOTCH2NLA SLURP1 CALML5 ADAMTS1 GDPD3 CXCL14 GSTA1 MCOLN1 CDH1 SCN3A ZNF750 JCHAIN ABLIM1 SCD5 DNAJC10 PHKA1 MAGED1
SUCO AGTR1 BAG2 ASNS CYP4F3 MAMLD1 TSPAN13 LPXN ADIPOQ NANOG TXN ZNF586 YTHDC2 WSB1 PDLIM4 SERPINB3 KRT23 CAPN2 SGK1 ITPR3 GPATCH8 EDN3 IL6 PHF1 NINL
RET CALML3 TFF3 CCDC86 TCN1 CEP170 NPY1R MAN1A1 SFRP1 SLC19A2 PLIN1 IARS2 GALNT3 ABCA8 UBR4 NFASC PLIN2 COL14A1 ADGRG6 SLC67A1 GAL SLC7A1 SERPINB4 SCUBE2 THBD
CYCS IL11RA EDNRB SCAF4 IGF1 RAP1GAP ALDH3B2 CYB5R2 IGFBP4 ABCA5 TUBB2B BANK1 IFI6 UGT2B28 PCOLCE2 LPAR2 SRPX NAV2 AEBP1 CD36 CST1 ARMCX1 ARMCX6 GPM6B RAB38
HMGN3 ECM1 EGR1 AKR1C1 CYFIP2 CEACAM1 SCGB2A2 NT5E CA8 SPRR1B GPX2 MAB21L2 SEMA6A TYRP1 CHRNA3 TTC39A MX1 CES3 THBS2 KDM5D PYCARD MYO1D COL21A1 NPIPB3 COL16A1
ALDH3A1 DUSP5 MAOA CXCL6 DLK1 ARHGEF2 PTGIS DCN ENPP1 PERP MLPH DCLK1 GOLGA8H ITIH5 MTCL1 PKP2 GALNT10 SPINK5 LY6D SPRR2B PLEKHM1 APOD IFI27 EZR AKAP12
DSG1 MYH11 SEMA3G AKR1C3 FABP4 MRPS30 SQSTM1 FGFR1 TNFRSF21 ANK2 TFPI2 ELOVL5 NFATC3 AKR1B10 NES TXNRD1 DUSP6 SEC14L1 SCGB1D2 GULP1 CTSK ADH1B SPRY4 MPDZ CANT1
C2CD5 SLC16A6 FRY RBP1 ACKR1 PDZK1 HSPB8 SPRY1 DENND1B ZBTB20 SEC31A SLC7A5 POLR3G TUBB2A LASP1 G6PD ZFPM2
